# BRD-K69038251

Organism: Homo sapiens
Source: Harmonizome dataset LINCS L1000 CMAP Chemical Perturbation Consensus Signatures
Set type: small molecule perturbation
Association: gene-small molecule associations by differential expression of gene following small molecule perturbation
Measurement: gene expression by L1000 assay

Increased expression (246):
PTPRZ1, LAMB1, NES, FDPS, RORB, IL17RC, CRYBA4, LIMCH1, MVK, MAPK8IP1, ERVMER34-1, PNPLA3, SDC3, SLC6A9, IL17B, GLP2R, PAGE1, HSP90B1, SGSM3, G6PD, CYP51A1, GANAB, NCK2, CCDC181, DENND2A,
HBE1, ETNK2, PGAP6, GLI2, HTR7, DHCR7, XBP1, STMN3, THAP9, DPYSL2, HIF1A, ITPRID2, WLS, MAGEA1, PDC, ATG3, GLRA1, FUS, AFAP1, MSMO1, H2BC11, SOX14, SOX18, COL9A3, NPR3,
HIC1, HMGCS1, FOXL2, PCDHGC3, ZNF440, TMA16, RAB9BP1, SPCS3, DMP1, MAP1B, RFPL1, MAPK8IP2, CCL23, PDE6C, ZNF471, IER2, TNFRSF4, RTL8A, LDLR, RIPOR1, EMD, RTN4, FLNA, ZNF749, ADAM15,
SEPTIN9, EFCC1, SAGE1, AMELX, LRP1B, FGF8, DUSP6, CHRNB4, MLLT1, MVD, GNG12, POU3F3, CFP, LAPTM4A, ADGRB2, SEC61A1, ESRRB, TRIM3, SLC25A1, TMEFF1, ATXN2L, TM4SF20, CCNJL, PPP1R37, TSPAN2,
AACS, TNFAIP1, ERP29, KDELR3, LPAR4, DNAJB2, GMPPA, SDF2L1, ASPHD1, LTBP4, AVPR2, DNASE1, OLFML3, GABRA2, CYB5R2, NPPC, GDAP1, NEUROG2, PEX26, JPH2, BCL3, COL4A2, SLC6A4, IL1A, ETS1,
SCARB1, PEG10, NBEAL2, GREM2, SLC2A6, HTR7P1, UBE3B, PTP4A3, ARSA, KCTD12, GNS, TAGLN2, GNGT1, BPESC1, AGGF1, OCM2, SEPTIN10, PACSIN2, OMP, MBTPS1, DAP, CRIP2, TLL1, ST6GALNAC4, COTL1,
OR2F2, AGRP, SGCG, RASAL2, VAV2, CBLL1, SH3TC1, ADAMTSL2, ADAM2, P2RX4, NCALD, KDR, TRAF4, KLHDC8A, FETUB, GUCA1A, DHFRP3, FJX1, SSBP2, INKA2, ZNF667, SMR3A, PCYT1B, SI, GOSR2,
FEZ1, SPICE1, COL13A1, CHST7, LY6G6C, PAQR5, ARHGEF40, GSC2, TUBA1A, GUF1, DGKE, BCL2L13, ACE, SHH, DDIT4, SEZ6L, ATP6AP1, ARID5B, H2BC17, LGALS1, KRT81, LAMB4, ZFP69B, SGSH, SDF4,
HSPBAP1, PDGFA, R3HDM4, ASB9, GPR15, CIRBP, CACNA2D1, SLC33A1, CAMK4, PTH, KCNIP1, EPRS1, TES, DOT1L, FAM131A, ATF4, CACNG4, LMO1, CHST3, ADORA1, HSPA5, LILRB5, OTUD7B, PLEKHH3, ZNF407,
LMF2, CFD, ATP8B3, SLC4A10, FOXD2, FST, NEUROD1, FGF18, EIF4A1, ZSCAN2, CRYBG1, OGDH, HMGCR, PDS5A, FADS1, ALOX12B, VENTXP1, MAGEA11, SREBF2, TCP11L1, GRID2

Decreased expression (191):
CSNK2A2, TIAL1, GATA2, GP1BA, NUP133, IRAG2, CDH3, PLN, PRSS23, BECN1, RPS11, SLAMF8, CCR2, ATP7B, RPS28, CD84, IFIT5, ZNF16, GMPR2, ANKRD46, ZNF124, UVRAG, HLA-DOB, GPNMB, LYN,
CILP, SNAP91, GYS1, RNF115, ACVR2B, PLEK, STIMATE, TRANK1, GATA3, AMOT, MYCBP2, RTP4, NME5, IGBP1, SPP1, PLCG2, SIGLEC15, FCHSD2, TERF2, USP16, TRIM13, FBXL2, SPDEF, RGS13, RERGL,
WIPF2, TNF, KCNE4, ZNF273, PBRM1, RAB27A, PRRX1, TFAM, PLPP1, GNB5, UBE2C, ALOX5AP, HSPA14, SLC25A38, HMGB1, APOC2, GID8, ZMPSTE24, USP20, MED18, NPEPPS, CYP7B1, GOLGA8A, AURKA, C3AR1,
BCL2L14, SLC35D1, CCR5, SFXN1, CEP43, CD38, CCL4, TYW1, ANAPC15, NOX4, PPP4R3A, IL7, PRDM10, CHRNA2, CLEC5A, ZNF337, SELP, ACSM5, GUCY1A1, CCP110, C3, DPP6, PTPN1, JUN, DCP1A,
ALDH5A1, GMEB1, HLA-DRB1, TSPOAP1, DNAH7, TAF5L, CARD8, ALOX5, RSAD2, ABCC5, IFT88, HCLS1, SELENOP, ZNHIT3, MRPL39, ZNF430, BCKDHB, NDUFS3, NT5C3A, MMP12, RARB, MALT1, SLC66A2, RNF128, SYT11,
H2AX, TRIM66, RNF6, THBD, ZCWPW1, ANKRD10, SMC2, LAT2, NKRF, MCF2L, ZHX2, PLA2G2D, CAPN3, IFIT3, WEE1, ABCB6, SESN1, ASPN, TFDP1, MMP9, PUDP, AASDHPPT, STOML2, TOR1A, KCNJ15,
PIK3CG, ABRAXAS2, LRRC40, HTR2B, FRY, ERMAP, SULF1, CD74, PAX8, SNRNP25, FZD4, ZNF443, CCDC81, SLC4A1, CXCR6, GNAO1, PDE4DIP, BTK, CST7, CDC14B, CYP2E1, CHST4, CLDN10, RELN, RPS19,
TRIM21, FRMD4B, C2CD2, CATSPERB, PCTP, MRPL44, TFEC, TG, ECSIT, PTPRM, PTS, ST6GALNAC2, PRKAR2A, SPAG4, KLHL9, NEDD8
